# CPC006 SNUC4 6H-menadione-10.0

Organism: Homo sapiens
Source: Enrichr library LINCS L1000 Chem Pert
Set type: genes differentially expressed after treatment with a drug or compound
Resource: https://clue.io/

Up-regulated or higher (73):
ABHD2, ACBD3, ACOX1, AGL, ALDH7A1, AMDHD2, AOX1, AP1M2, APMAP, APOOL, ARHGAP25, ASAP2, ASCL3, ATP5F1D, ATP6V0E1, BCR, BIN1, BNC2, CA3, CALM3, CAPZA2, CARMIL1, CD44, CDC14B, CDC40,
CDX1, CEP85, CEP97, CMAS, COPS7B, COPS8, COPZ2, CUL9, DDX31, DYRK2, ENPP1, EPHA3, FAM149B1, GPR107, GPRASP3, H2BC8, HDGFL3, HEMK1, HLA-DRA, HNRNPL, HUNK, HUS1, IFT122, INTS3, ITCH,
KCND3, KIF5C, KLHL9, LDB3, LHCGR, NOS3, NPDC1, NR3C1, PDE6G, PNMA2, PTK2B, RFX1, RPAIN, SH3BP5, SLC25A4, SQOR, TMEM230, TMEM97, TMX1, TRIM13, UBE2C, UBQLN2, XPNPEP1

Down-regulated or lower (45):
- RAB2A (RAB2A, member RAS oncogene family)
- EIF1AX (eukaryotic translation initiation factor 1A X-linked)
- ARHGAP35 (Rho GTPase activating protein 35)
- ADI1 (acireductone dioxygenase 1)
- BCAM (basal cell adhesion molecule (Lutheran blood group))
- PPP1CA (protein phosphatase 1 catalytic subunit alpha)
- GPX1 (glutathione peroxidase 1)
- ASB1 (ankyrin repeat and SOCS box containing 1)
- ELK4 (ETS transcription factor ELK4)
- MAPKBP1 (mitogen-activated protein kinase binding protein 1)
- PHC1 (polyhomeotic homolog 1)
- ALDH6A1 (aldehyde dehydrogenase 6 family member A1)
- AP3S2 (adaptor related protein complex 3 subunit sigma 2)
- SOX4 (SRY-box transcription factor 4)
- KCNN4 (potassium calcium-activated channel subfamily N member 4)
- ACTL7A (actin like 7A)
- ZNF132 (zinc finger protein 132)
- CHRNG (cholinergic receptor nicotinic gamma subunit)
- PPID (peptidylprolyl isomerase D)
- CES1P1 (carboxylesterase 1 pseudogene 1)
- NMT1 (N-myristoyltransferase 1)
- SGF29 (SAGA complex associated factor 29)
- GPAA1 (glycosylphosphatidylinositol anchor attachment 1)
- GABBR1 (gamma-aminobutyric acid type B receptor subunit 1)
- ALDH3B1 (aldehyde dehydrogenase 3 family member B1)
- KDELR2 (KDEL endoplasmic reticulum protein retention receptor 2)
- RPL23AP7 (ribosomal protein L23a pseudogene 7)
- OR1D2 (olfactory receptor family 1 subfamily D member 2)
- FAIM (Fas apoptotic inhibitory molecule)
- CYP2R1 (cytochrome P450 family 2 subfamily R member 1)
- EID1 (EP300 interacting inhibitor of differentiation 1)
- EHD1 (EH domain containing 1)
- CSTF1 (cleavage stimulation factor subunit 1)
- CASP10 (caspase 10)
- OR10J1 (olfactory receptor family 10 subfamily J member 1)
- ALB (albumin)
- PTPN13 (protein tyrosine phosphatase non-receptor type 13)
- SMYD3 (SET and MYND domain containing 3)
- MGRN1 (mahogunin ring finger 1)
- ERBIN (erbb2 interacting protein)
- ATF7IP (activating transcription factor 7 interacting protein)
- ACO2 (aconitase 2)
- PPP2R5D (protein phosphatase 2 regulatory subunit B'delta)
- SBSPON (somatomedin B and thrombospondin type 1 domain containing)
- COMT (catechol-O-methyltransferase)
